Gene list: tiletamine-3137
Species: Homo sapiens
Database: Harmonizome dataset CMAP Signatures of Differentially Expressed Genes for Small Molecules
Set type: small molecule perturbation
Association: gene-small molecule associations by differential expression of gene following small molecule perturbation
Measurement: gene expression by microarray

Increased expression (98):
ABI2, ACBD4, ADGRL2, AKT2, ALDH1L1, AMPH, AP5S1, ARMCX4, ARSB, ATP6V0A2, BTF3P11, C11orf16, C3orf18, C4BPA, CA5B, CACNB3, CCDC57, CD300A, CDON, CFAP69, CFAP70, CHRNA10, CLCN7, CNPY4, COL7A1,
COL9A3, CPA4, CRABP2, CRTC1, CSF1, DAAM2, DLG3, DOCK6, DOK3, DPP4, DTNA, EDA, FAM120C, FBXO31, FGB, FLOT1, FRMD4B, GABRA2, GLB1L, GLE1, GPR22, H2AC14, HCFC1R1, HIF1AN, HSDL2,
HUWE1, IL1R2, KIAA0319L, KRTAP2-4, LAMC3, LIME1, LOXL3, LRCH4, LRRC23, MAN1A2, MAP4, MNMIP1, MRPL41, MUC1, OPRL1, PCK1, PDK2, PEX1, PKNOX2, PLCE1, PLD2, PMCHL1, PPARD, PRPH2, PTGDS,
RAMP1, RBPMS, RGS12, SCG2, SCIN, SERPINB13, SFI1, SLC24A1, SLC26A3, SLC5A2, SNCA, SOCS2, SORBS3, STAB2, TBC1D1, TFR2, TICAM1, TMEM63A, TPMT, URB1, ZNF235, ZNF324, ZNF440

Decreased expression (99):
- IGF2BP2 (insulin like growth factor 2 mRNA binding protein 2)
- RASAL1 (RAS protein activator like 1)
- MED31 (mediator complex subunit 31)
- MTHFSD (methenyltetrahydrofolate synthetase domain containing)
- TESK1 (testis associated actin remodelling kinase 1)
- LIN7B (lin-7 cell polarity scaffold B)
- AEN (apoptosis enhancing nuclease)
- RAB11FIP5 (RAB11 family interacting protein 5)
- FRS2 (fibroblast growth factor receptor substrate 2)
- ATG10 (autophagy related 10)
- CXCL2 (C-X-C motif chemokine ligand 2)
- GRIP2 (glutamate receptor interacting protein 2)
- IFIT2 (interferon induced protein with tetratricopeptide repeats 2)
- ULK1 (unc-51 like autophagy activating kinase 1)
- IL2 (interleukin 2)
- SMR3A (submaxillary gland androgen regulated protein 3A)
- IL11RA (interleukin 11 receptor subunit alpha)
- H3C8 (H3 clustered histone 8)
- FZD3 (frizzled class receptor 3)
- GIT1 (GIT ArfGAP 1)
- ARRB1 (arrestin beta 1)
- KLHL26 (kelch like family member 26)
- TIMP2 (TIMP metallopeptidase inhibitor 2)
- ERN2 (endoplasmic reticulum to nucleus signaling 2)
- SALL2 (spalt like transcription factor 2)
- NDRG3 (NDRG family member 3)
- ZDHHC14 (zDHHC palmitoyltransferase 14)
- TTC23 (tetratricopeptide repeat domain 23)
- GSTCD (glutathione S-transferase C-terminal domain containing)
- NXPH4 (neurexophilin 4)
- FUT8 (fucosyltransferase 8)
- PLCD1 (phospholipase C delta 1)
- STX1A (syntaxin 1A)
- SFT2D2 (SFT2 domain containing 2)
- YOD1 (YOD1 deubiquitinase)
- CHST7 (carbohydrate sulfotransferase 7)
- GSTA4 (glutathione S-transferase alpha 4)
- H2AC13 (H2A clustered histone 13)
- A1CF (APOBEC1 complementation factor)
- UBTD1 (ubiquitin domain containing 1)
- CYP17A1 (cytochrome P450 family 17 subfamily A member 1)
- PRMT7 (protein arginine methyltransferase 7)
- CLEC3B (C-type lectin domain family 3 member B)
- PMP22 (peripheral myelin protein 22)
- AMT (aminomethyltransferase)
- POM121L2 (POM121 transmembrane nucleoporin like 2)
- HYAL2 (hyaluronidase 2)
- RELB (RELB proto-oncogene, NF-kB subunit)
- THAP10 (THAP domain containing 10)
- GNG7 (G protein subunit gamma 7)
- NOL10 (nucleolar protein 10)
- DNAAF11 (dynein axonemal assembly factor 11)
- SLC7A2 (solute carrier family 7 member 2)
- KIF13B (kinesin family member 13B)
- ALDH8A1 (aldehyde dehydrogenase 8 family member A1)
- IDI2-AS1 (IDI2 antisense RNA 1)
- DOLK (dolichol kinase)
- ZIM2 (zinc finger imprinted 2)
- MKRN3 (makorin ring finger protein 3)
- PITX2 (paired like homeodomain 2)
- DNMBP (dynamin binding protein)
- B4GALT2 (beta-1,4-galactosyltransferase 2)
- MMP9 (matrix metallopeptidase 9)
- CLCN6 (Cl-/H+ antiporter 6)
- CCDC6 (coiled-coil domain containing 6)
- ACADSB (acyl-CoA dehydrogenase short/branched chain)
- XPNPEP3 (X-prolyl aminopeptidase 3)
- NFE2L3 (NFE2 like bZIP transcription factor 3)
- PYGB (glycogen phosphorylase B)
- SLITRK5 (SLIT and NTRK like family member 5)
- ZNF862 (zinc finger protein 862)
- USB1 (U6 snRNA biogenesis phosphodiesterase 1)
- BEND5 (BEN domain containing 5)
- NUBP2 (NUBP iron-sulfur cluster assembly factor 2, cytosolic)
- GEM (GTP binding protein overexpressed in skeletal muscle)
- LILRA6 (leukocyte immunoglobulin like receptor A6)
- MX1 (MX dynamin like GTPase 1)
- ZNF185 (zinc finger protein 185 with LIM domain)
- CD180 (CD180 molecule)
- STEEP1 (STING1 ER exit protein 1)
- IL3RA (interleukin 3 receptor subunit alpha)
- JUNB (JunB proto-oncogene, AP-1 transcription factor subunit)
- LTC4S (leukotriene C4 synthase)
- GLCE (glucuronic acid epimerase)
- CLN6 (CLN6 transmembrane ER protein)
- GNRH1 (gonadotropin releasing hormone 1)
- NCS1 (neuronal calcium sensor 1)
- ARG1 (arginase 1)
- ZNF528 (zinc finger protein 528)
- LAMP5 (lysosome associated membrane protein 5)
- KCNS1 (potassium voltage-gated channel modifier subfamily S member 1)
- FARP2 (FERM, ARH/RhoGEF and pleckstrin domain protein 2)
- SLC25A23 (solute carrier family 25 member 23)
- DPY19L2P2 (DPY19L2 pseudogene 2)
- MRPL44 (mitochondrial ribosomal protein L44)
- ST8SIA4 (ST8 alpha-N-acetyl-neuraminide alpha-2,8-sialyltransferase 4)
- LTBP3 (latent transforming growth factor beta binding protein 3)
- GAA (alpha glucosidase)
- STAG3L4 (STAG3 cohesin complex component like 4 (pseudogene))
